# Teicoplanin

Organism: Homo sapiens
Source: Enrichr library LINCS L1000 Chem Pert Consensus Sigs
Set type: genes differentially expressed after treatment with a drug or compound
Resource: https://maayanlab.cloud/sigcom-lincs/#/Download

Up-regulated or higher (250):
A2M, ABCC4, ABLIM1, ADAM10, ADGRG2, ADGRG6, AHNAK2, AK1, ALB, ALDH1A1, ALDH4A1, ALOX5, ARHGEF40, ATP2B4, ATP8B1, AUTS2, BAD, BCL11B, BEX3, BEX4, BHLHE41, BICD2, BPHL, BRCA1, BTBD3,
C1QTNF3, CARD10, CAVIN1, CBR3, CCDC86, CCL2, CCNE2, CD52, CD81, CD83, CD9, CDH6, CEP55, CETN2, CGA, CHMP6, CHRDL1, CLEC2B, COPS7A, CORO1A, CP, CREB1, CRISP3, CSRP2, CTPS1,
CX3CR1, CXADR, CXCL10, CXCL9, CYFIP2, CYP4B1, DCHS1, DCT, DES, DLGAP5, DNAJB6, DNMT3B, DYNLL1, ECM1, EFNB2, EIF5A, ELK3, EMX2, ENPP1, EPHA1, EPHA2, EPN2, EPYC, ERG, FABP4,
FABP5, FAM111A, FAM162A, FAT2, FBN2, FEN1, FGFBP1, FHL1, G3BP1, GABRE, GALNT14, GBP1, GCH1, GDF15, GDF3, GINS1, GKN1, GNG11, GPNMB, GPX1, GPX3, GREM1, GUCY1A1, GZMK, HAUS7,
HBB, HELLS, HMG20B, HNRNPAB, HOPX, HPGD, HSPB8, IDO1, IFI16, IFI6, IFRD2, IKBKE, IL6R, INA, INPP5F, ITGA6, ITM2C, ITPKB, JMJD6, KANK1, KCNK3, KIF11, KRT13, L1CAM, LAGE3,
LDHB, LOXL2, LPAR6, LTB, LYPD1, MAF, MAST4, MBP, MDK, MFAP5, MFNG, MFSD12, MGLL, MICALL1, MIS12, MMP10, MMP3, MN1, MSLN, MTCL1, MUC16, MUC5AC, MX1, MXRA7, NANOG,
NDN, NKX2-2, NKX3-1, NOP56, NPAS2, NPIPB3, NPL, NRIP3, NRN1, NTS, NXT1, OSTM1, PAN2, PARP2, PCNA, PDE4B, PGAM1, PIK3CD, PIN1, PLCB3, PLLP, PLSCR1, PMEL, PODXL, POGLUT2,
POLE2, POLE3, PPP1R14B, PPP1R1A, PRAME, PRKD3, PSCA, PSMB8, PSMB9, PTGS2, PVALB, QPCT, RAB15, RAB32, RASSF2, RBM34, RBPMS, REEP1, RET, RFC4, RFX5, RGS1, RGS5, RIPK4, RNF128,
RPP40, RPS4Y1, RWDD1, SDF2L1, SERPINB6, SFPQ, SH3TC1, SHCBP1, SLC6A8, SMC2, SNRPB2, SNX7, SORBS1, SPARC, SPON1, SPON2, SPRR3, SPRY2, STK10, STOM, SYNM, TAP1, TBC1D4, TCN1, TFF2,
TFPI2, TGFBR2, THAP11, THBS4, TMEM47, TOB1, TRIM14, TRIM29, TRIOBP, TSPAN13, TSPO, TWF1, UPK1B, VCAM1, WT1, XPA, YPEL5, YTHDF1, ZBTB20, ZNF185, ZNF329, ZNF652, ZNF721, ZNF91, ZSCAN18

Down-regulated or lower (242):
ABCA8 ACSL5 ACTA2 ACTB ADA2 ADAMTS5 ADCY7 AGR2 AHCYL1 AHCYL2 AHNAK ALOX5AP ANK3 ANXA2 AOC1 APOD ARHGAP12 ARHGAP44 ARL4A ARMCX2 ARPP21 ASNS ATF4 ATP2B1 ATXN1
AZU1 BACH1 BAG3 BASP1 BSG BTG1 CA11 CA12 CA2 CA4 CAMKK2 CCL13 CCL17 CCL18 CCNG2 CD177 CD1A CD99 CDK6 CDS1 CITED2 CLDN8 CNR1 CNTNAP2 COL3A1
COL5A2 CPM CRK CST1 CST3 CST6 CTH CTNNA2 CTSG CXCL14 CYBRD1 CYP1B1 DCN DDIT4 DEPP1 DKK1 DMXL2 DNAJC6 DPP4 DSP DUSP5 EDN3 EFEMP1 EFHD1 EGF
EGFR EIF2AK1 EIF4G1 ELANE ENC1 ENOPH1 ENPP2 EPB41L4B EPHX1 ETNK1 ETS2 EXPH5 EXT1 F13A1 FAXDC2 FBXW7 FCER2 FEZ1 G6PD GABARAPL1 GABRP GAD1 GADD45A GADD45B GAPDH
GATM GCLM GFAP GLUL GOLM1 GPR37 GPRC5A GRB10 GRIA2 GSE1 GULP1 HERPUD1 HMGB2 HMOX1 HNMT HSD11B2 IFI30 IFITM1 IFITM2 IFITM3 IFRD1 IGFBP5 IGFBP6 IL1R1 INHBB
INSR JUND KCNJ2 KCNMB4 KCNN4 KLHL21 KRT19 KYNU LAMA2 LAMP5 LEF1 LEPR LGALS1 LGALS3 LIMA1 LMO4 LRIF1 LTF MAP2K2 MAP2K6 MAPK6 MAPKAPK2 MARCO MID1IP1 MPO
MS4A12 MSX1 MT1E MT1G MT1H MT1HL1 MT2A MXI1 MXRA8 MYB NAMPT NBPF10 NCAN NCF2 NES NFATC3 NOTCH3 NR3C1 NRGN OLFM4 OPN3 OSR2 P2RX4 PALLD PAPSS1
PCOLCE PDGFRA PLD3 PMP22 PON3 PPM1H PRSS8 PSAT1 PSTPIP2 PTCH1 PTPN2 RAD23B RBPJ REEP5 RELN RHOBTB3 RIOK3 RTN4 SATB2 SCGB2A2 SCNN1A SDC2 SERPINA1 SERPINA3 SERPINF1
SERTAD2 SFTPA2 SFTPB SIAH2 SLC1A4 SLC38A1 SLC39A4 SLC39A8 SLC75A1 SLC7A11 SMYD2 SOCS1 SPATS2L SPTSSA SRC SRGN SSBP3 SSX1 STAC STAR STC2 STK38L STMN2 SULT1A1 TACSTD2
TENT5A TIMP1 TLK1 TMC5 TPBG TSC22D1 TSPAN31 TSPAN7 TTN TXNL4B UBE3B VAPA VDR YWHAE YWHAH ZFP36L2 ZNF217
